# 7d CAF

Organism: Rattus norvegicus
Source: Enrichr library TG GATES 2020
Set type: genes differentially expressed in rat or human cells and tissues after a compound
Resource: https://toxico.nibiohn.go.jp/english/

Genes (380):
Ehbp1, Cenpw, Nceh1, Ahnak, Nfil3, Dtx4, Rasgef1b, Pdpk1, Pbk, Gata4, Fgf21, Lmnb1, Cd14, Parpbp, Tubb4b, Ccdc25, Ap1s2, Insig1, Pla2g12a, Chm, Gadd45g, Cep76, Cdkn2c, Tprn, Hmmr,
Hltf, Col6a3, Spc25, Krt79, Rpf2, Jun, Aurka, Ube2k, Srsf1, Hjv, Sun1, Banp, Hsd11b2, Exo5, Plin2, Hspb8, Tmem144, RPS4L, Ugt2b1, Helz2, Cdc42ep3, Cpt1a, Rcan2, Mlh3, Cgn,
Cimap1b, Anxa7, Sdc4, Slc16a6, Prc1, Ier5, Msantd3, Nim1k, Dio1, Tp53inp1, Mpzl2, Tmbim7, Cyp8b1, Arhgap24, Cks2, Synpo, Pex19, Slc16a10, Lrtm2, Sox17, Nfkbia, Kif11, Ppil1, Cbx5, MFAP1B,
Rab33b, Cdk14, Phlda3, Ttpal, Leo1, Nrip1, Pclaf, Uhrf1, Ubxn8, Ect2, R3hdm2, Wfdc6a, Bmal1, Spc24, Kank2, Rtel1, Arf2, Eva1a, Trim35, Tk1, Adora2b, Stx18, Cybb, Ptgfr, Uba5,
Nedd9, Mrpl49, Slco1b2, Gca, Ndel1, Kcnk5, Tubb6, Arrdc3, LOC100909928, Mga, Npffr2, Cdkn3, Stard5, Chmp4c, Tacc3, Hsd17b2, Zfp90, Acsm2, Gpr137b, Cry2, Kif23, Tnfaip2, Sult2a6, Tppp, Tob2,
Mesd, P2ry1, Smtn, Ugt2b34l1, Ddah1, Smarca4, Per1, Tnfsf13, Vsig10, Slc46a1, Lgalsl, Nusap1, Klf3, Cdca3, Prmt2ip, Uri1, Nacc2, Nolc1, Gask1b, COX20B, Kif22, Fam222a, Crem, Cish, Kiaa0232,
Sox7, Wee1, Rell1, Depdc1, Fmo5, Gorab, Cdca8, Nmnat3, Afg1l, Crym, Meis1, Fgl2, Ccnb1, Slc35c2, Cacna1f, Wdr70, Spink1, Cdc20, Raph1, Trim36, Cct6a, Zbtb7a, Oxsr1, Irf1, Cib2,
Slc2a9, Rabl3, Crb3, Qrsl1, Knstrn, Slu7, Proser2, Map4k4, Igsf11, Pamr1, Inhbe, Sall1, Top2a, Wwc2, Ifgga2l1, Jade1, INF2Q, Ptges, Scn10a, Clcn3, Lims2, Mcm6, Ctps1, Herpud1, Tstd3,
Ngdn, Hapln1, Slc24a2, Per2, Slc10a2, Slc16a12, Gsta3, Sds, Foxa1, Ykt6, Drc12, Zfp68, Nop58, Foxa2, Birc5, Dapk1, Pex11a, Kif20b, Crat, Pttg1, Tnfrsf1b, Polg2, Arhgap5, Gmnn, Arhgap11a,
Mfsd2a, P2ry2, Ppil3, Loxl2, Pde12, Rtn4ip1, S100a6, Sack1d, Col5a2, Dll1, Rora, St3gal5, Cmya5, Tirap, Ces1d, Cxcr5, Cadps2, Otub2, Srsf5, Eif2b3, Nupr1, Nuf2, Ncapd2, Shcbp1, Cenpk,
Ezr, Rec114, Chd9, Tcf19, Pycard, Adh4, Prnp, Nr1d1, Agtrap, Klf15, Tent5c, Mgll, Siah1, Tle1, Gbp7, Il6r, Ackr3, Opn3, Rtp3, Dlg5, Nfe2l2, Golim4, Arsb, Srsf11, Hsdl2,
Slc27a5, Gpr108, LOC102549726, Trim59, Acsl3, Cyp26b1, Csrp1, Dbp, Mki67, Ccdc66, Pim3, C2h4orf46, Dusp7, Apol9a, Mmaa, Kif20a, N4bp2l1, Tnfaip8l1, Fbxo21, Crybg2, Zfp518a, Ripk4, Zfp367, Pcdh18, Cdk1,
Nat8, Harbi1, Id3, Cenpf, Rgs16, Skil, Adra2b, Cry1, Sdr42e1, St8sia1, Aspm, Srxn1, Nr0b2, Ier3, Aarsd1, Herc3, Aldh1b1, Npas2, Rab30, Hpf1, Id2, Col1a1, Ppih, Plk2, Hoxd9,
Ccnb2, Atp2b2, Ska1, Naa15, Jund, Rbm39, Klf9, Ttc27, Rcan1, Hes1, Mab21l3, Lpin1, Pard6b, Dusp5, Chd1l, Trmt10b, Ip6k2, Zfp618, Tsc22d3, Emp1, Osbpl3, Dph5, Mef2d, Gadd45a, Cyp26a1,
Ccna2, Nr1d2, Klf13, Aurkb, Nectin2, Zmym1, Zcrb1, Nrep, Ube2c, Pdlim2, Sgk1, Coq5, Rb1, Tra2a, Tjp3, Htatip2, Nfkbiz, Zfp354a, Cdc42ep4, Dusp6, Fam167b, Mt2, Abcb1a, Plk4, Afp,
Akap14, Rnd3, Racgap1, Anxa2, Tubb5
